# BRD-A62035778_-666_MCF7_6.0_h_10.0_um

Organism: Homo sapiens
Source: Harmonizome dataset LINCS L1000 CMAP Signatures of Differentially Expressed Genes for Small Molecules
Set type: small molecule perturbation
Association: gene-small molecule associations by differential expression of gene following small molecule perturbation
Measurement: gene expression by L1000 assay

Increased expression (15):
1060P11.3 DDX17 DEGS1 GDF15 H1-2 IGFBP5 KRT23 NPY1R PECR RDH11 REG1B SERPINI1 TCF4 TXNDC9 UGCG

Decreased expression (13):
CD14, COL4A1, DHRS3, ENO1, FPGS, HSPD1, IFRD2, MMP9, PRG2, PRKCD, SLC2A5, SPRED2, TPM4
